# AD-11-HV98_0.1uM

Organism: Homo sapiens
Source: Harmonizome dataset NIBR DRUG-seq U2OS MoA Box Gene Expression Profiles
Set type: drug perturbation
Association: gene-drug perturbation associations by differential expression of gene following drug perturbation
Measurement: gene expression by RNA-seq

Dose=0.1uM, Balicatib, Cathepsin K Inhibitors targeting CTSK (Novartis, 10201696)

Increased expression (10):
- STOML2 (stomatin like 2)
- GSTP1 (glutathione S-transferase pi 1)
- CDC20 (cell division cycle 20)
- PPDPF (pancreatic progenitor cell differentiation and proliferation factor)
- RPS15 (ribosomal protein S15)
- RPL18A (ribosomal protein L18a)
- NDUFA11 (NADH:ubiquinone oxidoreductase subunit A11)
- FAU (FAU ubiquitin like and ribosomal protein S30 fusion)
- KRT18 (keratin 18)
- FASTKD4 (FASTK mitochondrial RNA regulator 4)

Decreased expression (15):
OAT, NSUN2, DHX8, DHRS2, NME1-NME2, VPS8, ZMPSTE24, CNIH1, SLC25A4, MAFF, HNRNPAB, TRAFD1, DDX19B, RFK, TMEM245

Link: https://pubchem.ncbi.nlm.nih.gov/compound/10201696
